GSE129153 0 V 1 FORSKOLIN HUMAN
Homo sapiens, Enrichr library RummaGEO DrugPerturbations 2025

Study: GSE129153
Set type: genes differentially expressed after treatment with a drug or compound
Resource: https://rummageo.com/

Up-regulated or higher (1414):
MIF4GD, DDOST, DGAT1, MRPL33, AGL, SCO1, RAD23B, GPT2, CLCN7, SUCLG1, CEPT1, NSFL1C, C11orf71, KIF7, UBXN8, COX20, CDADC1, MRPS18A, FAM47E-STBD1, EIF2B3, BTG3, SLC25A4, TCAIM, PEX19, MCEE,
RMDN1, COQ6, DDX24, USP33, EPB41, MTFP1, CST2, DUS1L, PHF21A, MRAS, PTPRD, CYRIB, PDE4D, ANKRD53, ENPP2, LDHA, LTN1, ANXA6, COL14A1, ANO10, SNX11, YIPF6, AKAP5, HHIPL1, HTR2A,
ARB2A, NABP1, DOC2A, ZNF827, ANKRD9, ACTR6, WFS1, COX6B1, SIM1, IFT122, SIK3, RPL36A, H2AZ2, SERINC2, AKAP1, PSMA4, TMC6, COMTD1, CIMAP1B, TMEM53, CENATAC, WDR13, KIAA0408, PENK, DDX6,
RAB30, THRA, KLHDC2, RBPMS, GPR107, ATP6V1A, MTRES1, TIMM21, SLC25A18, GTF3C3, IGFBP4, NDUFB11, ARL6IP4, ANGPTL5, PTAR1, TIMM13, PRKACB, CIB1, MDH1, NDUFA10, CARM1, DGAT2, STS, ANKRD17, FAM222B,
BCL2L11, SRPRB, EIF2AK1, HADHB, NDUFS4, KATNAL2, KCNQ3, PMM1, TLE1, DLK1, DBT, PDE1A, DYNC2I1, LIPE, ATP6V1D, NXPH3, COQ7, CISD1, LAMP1, DENND4A, NT5C3B, ATP6V0E1, MICU1, TMED1, MAVS,
METTL3, HTRA3, AQP7B, SMYD4, CPB1, ACO2, TMEM170B, HADHA, HLTF, RCBTB2, SFXN4, ISCU, FERRY3, SNAP47, ATP5F1C, ACSL5, TBC1D1, RIMKLB, ERLIN2, FDX2, TMEM140, MRPS17, ARHGAP31, TM9SF3, F11R,
SH3KBP1, FAM43A, SCARA5, RFX5, SLC16A14, TPCN2, SNX21, MPG, AKAP9, PRPF40B, AP3S2, ZNF747, COX15, ARHGEF40, RPS19, SFXN1, SLC19A1, ADSS1, ASPA, SLC16A1, NMNAT1, EXTL2, BZW2, OGFOD2, ING4,
SIRT5, RBM6, NLRP2B, ACADSB, SDHAF4, GHITM, FN3K, TMEM141, RWDD4, PPP1R12B, PCTP, RFTN2, NEFL, ERCC4, DNAJC18, ABCD2, MACROH2A2, MCCC1, XPNPEP1, RCAN2, SOX12, PKIA, CHCHD3, DNAJC16, ALDH9A1,
GADD45A, GLMN, TMEM35A, NDUFAF3, RNF19A, LURAP1L, PRDX5, LRRC4, ACOXL, DMRTA1, CADPS2, TOR1B, AK2, LSM3, SEMA3B, CLPX, TEAD1, DYNLL1, SPOUT1, NECAB3, TIGD2, LARP4, PISD, PNISR, MAP3K13,
SMARCE1, ATP5F1E, MFN2, CABP7, SIK2, SEMA3G, SORD, GOLGA1, FGD3, VASH2, COL4A2, ARR3, JTB, TENT5A, ANAPC10, MTERF2, NDUFB3, ENOSF1, AFG3L2, NODAL, GALT, MIURF, ZNF326, FAM13A, RPL7,
NIPSNAP1, RSPH9, FOXO1, NOL3, TIPARP, MCCC2, IDH3A, ARHGEF35, ZNF117, TMEM135, MLH3, USP19, NPY1R, SSBP3, IGF1, CAV1, TMEM200B, GTPBP8, AOX1, HDHD2, MRPL35, RPL39, NDUFA6, SYTL2, ATG4C,
WDR41, PLIN4, MATCAP1, UQCRC1, RPS26, VCF1, NUDT22, ETFB, PPM1B, AGBL5, TATDN3, VEGFD, SLC35H1, LYRM2, CDO1, HDX, SLC19A3, STEAP1, TEX261, B4GALT1, URM1, SLC25A11, GM2A, FZD5, MRO,
UBE2H, USP35, DNAJC27, ZNF423, FAXDC2, SLC25A46, SYNGR2, KLB, KCTD12, MDH2, ZC4H2, UFC1, TP53RK, ELOC, URB1, SOX5, DIPK1A, ISOC1, TMEM245, TLE5, VCP, TMED10, GMCL1, COX7C, TMUB2,
ATP5F1A, ZNF460, FOXH1, TUBGCP2, SRRD, NDUFA12, TMEM150C, MRS2, DUSP22, NCAM2, PTGFR, SESTD1, PRMT7, ADAMTS5, UQCR10, ZDHHC24, AGPAT4, ARSG, NADK2, PDK2, VMA12, HMGCL, PTGES, PITHD1, MRPS27,
FAF2, RDH5, MASP1, ITSN1, SPOCK2, PCMTD1, CYP39A1, RAB20, ZNF260, IMMP2L, MAN2A1, PHYH, MTREX, STX7, PTEN, NDUFAF4, KBTBD7, ZNF462, NFATC4, CGREF1, ANO6, ARFGEF3, TMEM254, TXLNG, CSNK2A2,
TOX4, TRAPPC2L, GNPDA1, MICOS10, TRIM2, NMRAL1, PEPD, MRPS33, NDUFC2, PIK3R1, RNF138, UBE2W, TOMM5, CINP, C9orf153, ZYG11B, ZNF280B, PDE10A, BCL2L13, CD248, FLYWCH2, DPAGT1, CPLX1, TLCD2, PPP3CA,
DSG2, CES2, MRPS11, LARGE1, NTNG2, SEMA5A, COA5, SYNJ1, ORMDL2, SMIM30, PSMD14, KRT16, TCEAL9, SERTM1, CACNA1G, PLAAT5, ISCA2, RETREG1, PPIC, MECR, CKMT1A, TKFC, CIRBP, SIL1, DHFR2,
PDHA1, MRPL51, MRPL13, DPH5, PDE4B, ACBD5, GSTM4, PHKG2, CDK5, SEC62, UQCRB, BOLA3, MED29, FLVCR2, LMBRD2, JAG1, ATG3, CMC1, ITPK1, SYNRG, SMG9, SEPTIN6, NDUFS1, SRBD1, ZBTB4,
NUP133, SSR1, CYREN, SLC16A7, DDIT4, RHCG, ZEB2, COX16, TMEM183A, SLC7A6, MMP19, ARMC1, AGFG2, GLP2R, KRT10, RNASEH2C, BLTP3A, MMUT, TIMM50, TCEAL8, AKNA, LLGL1, FRA10AC1, KRTAP11-1, MRPS7,
ANP32A, MESD, EGFLAM, TSHZ1, OAZ1, PBX1, FZD4, CRABP2, UQCC3, AXIN2, PARL, TIMM10, USP48, GLIPR2, RORB, QPCT, IL1B, TARS3, MON1A, SLC47A1, RDH12, ELAC2, FAM107A, RIMOC1, ACADVL,
PPTC7, SURF4, TIMM8B, RHBDD1, DCTN6, CALCRL, C8orf82, ISCA1, GCDH, ERGIC3, GADD45GIP1, FSTL1, ALDH2, ZNF768, AIFM2, MYRFL, MAGEF1, TBX15, FAM184A, CA5B, RPS20, ARMCX3, SESN2, STARD3, PIP4K2C,
NAV1, AIG1, ARSD, POMT2, ADAMTS6, MAPDA, LYPD3, ING1, ECI2, BAG1, TEF, PMPCB, SLC26A1, SLC7A8, LYRM7, SLPI, EFNA5, IL1RN, PRR5L, PLXNB3, DHRS3, BECN1, MEF2C, SMIM14, ACO1,
EIF3K, LTAP1, EMILIN3, UQCRH, CAAP1, TMEM134, CANX, TCEANC2, RCCD1, DIXDC1, C1orf50, MRPS5, DNAJC25, CEP126, SSB, KLHL23, ECHDC2, SCAMP2, ZNF580, BPNT2, RABEPK, MRPL17, UBR3, JMJD7-PLA2G4B, SLC7A4,
ADD3, DNAJC30, ACOX1, PIGM, TYSND1, PAPPA2, ZMYM2, HSDL2, BRICD5, NCALD, ANAPC11, PLAAT3, SPACA6, IPO9, COL4A1, TMBIM4, PDP2, PBLD, SIKE1, STEAP2, LIN52, ATP5MJ, PGBD1, PDE3B, ANO8,
NLE1, GSPT2, GPT, OSBPL10, RPL32, CEND1, CKMT2, XRCC4, OSBPL11, TRUB1, SH3BP5, CIAPIN1, RBBP7, MTIF3, TMEM100, NEIL1, PPP2R1B, SLC25A13, CCDC127, STOML1, NDUFV3, NDNF, RRN3, CAVIN2, ACAA2,
NDFIP2, MTURN, LMO3, MTARC2, EHHADH, CNTNAP4, TRAPPC5, ACAD8, MRRF, RPRD2, FGFBP3, KANK1, ETFDH, GRK3, C1RL, MINDY1, SOX4, PARVB, KIF21A, GSTZ1, DDAH2, GTF3C1, ARG2, ADAMTS15, PTPMT1,
BCHE, COX4I1, NCDN, SKIDA1, TSNARE1, GPATCH11, RPLP1, DHDDS, TMT1B, TXNDC17, SNF8, SPTBN1, CREBZF, GGACT, ZSCAN5A, SH3D19, ALG9, HMGN3, HTATSF1, WIPI1, EGFL8, CHCHD4, MMP1, BAZ2B, PARK7,
TMEM64, CDK15, TACO1, PAQR8, ARHGEF37, CHN1, TOP2A, MRPL34, VSIR, PPP1R1A, ARV1, SOBP, HMBS, APEH, PCDHA4, PRKCSH, DNAJC1, RHOBTB3, MRPS31, IMMT, VSTM4, PHLDB2, CD46, TTC3, ZNF516,
IREB2, PFKM, MPHOSPH6, ARL4A, DEMA1, WDR5B, MLLT3, GABARAPL1, SETD5, PHTF2, TRIM5, FABP4, GOLGA8N, TBCEL, LAMP2, PTGER3, CHIA, EFNB2, NOVA1, NEK1, HIGD1A, ITGB3BP, IL18BP, BSCL2, PRCP,
MTERF4, AFG1L, ACACB, CD55, APRT, CRTAC1, CD36, ATP5F1B, SKIC3, PCDH9, ATP6AP2, SYNPO, SEC23B, HOXA10, DMAC1, RPS28, GPD1L, HSD11B1, ATP5MF, REV3L, ACADM, TMCC1, MCTS1, TMX3, TBX18,
RPL18A, MTRF1, PXMP4, SIAH1, HMGCS1, OASL, PBXIP1, OGDH, CAV2, MRPL30, DNASE1L3, DELE1, NDUFB4, MRPS30, FBXL5, ACSF2, TXNRD3, GGN, ACOT13, PEX11A, FGF10, RWDD2B, MEGF9, RTN4, MRPL16,
COQ5, NADSYN1, SERTAD3, QDPR, FABP3, NFIA, ALAS1, FNDC4, MTUS1, GPR22, ZCRB1, TRUB2, AK1, PTP4A2, ZNF589, ENGASE, NDUFA5, GMPPB, PTP4A3, HPD, MSX1, PLPP1, SPOP, SEC23A, HECTD1,
RMDN2, LRBA, AQP7, TC2N, PPP1R1B, BTG1, FIGN, TMEM167A, NDUFB9, ADGRA3, OMA1, ANGPT1, RBX1, GLRX2, BSDC1, PREPL, ASAP3, GRPEL1, MTHFD1, SKIC8, QNG1, NDUFV2, CDH19, ZNF83, ALPK1,
TGIF2, COMMD9, NR3C1, C2orf76, TMED5, NDN, C1QBP, AKT1S1, ZNF517, PAPPA, SORBS1, L2HGDH, PMCH, ANGPTL1, IFFO1, MRPS25, TRIM69, NRG2, TSKU, HMGN5, NSD1, RORA, HSP90B1, TXN2, PTCD3,
PDIA3, CHL1, NTS, C1orf54, PARP2, DDRGK1, DNAI3, PDK4, AP2M1, UGGT1, KCTD7, HSD17B4, SLC22A3, LDHB, PXT1, NDUFA9, MTCH2, NDUFA13, FYN, IBTK, CZIB, VDAC2, SRPX2, IRF4, GK,
MICU2, ECI1, PTPN11, MBD5, MTRF1L, RTN4IP1, FITM2, SLC41A1, SMUG1, PRPSAP1, SRP68, RBM34, SUOX, COX5A, MARCHF6, PRKAR2B, PNPLA2, IL3RA, PCK1, GFER, CDC7, EI24, NME1, MOXD1, NNT,
ZNF480, SUSD6, LRTOMT, OARD1, NTHL1, ZBTB20, ST3GAL5, SH3PXD2A, SERF2, HEPH, ACE2, TUBB2B, GPR108, KARS1, MAGED4, PANK1, APOL6, COG4, AHDC1, POP5, OTOF, IDH1, SCGN, APTX, ATAD1,
NDRG1, CBARP, TBC1D2B, KIAA0040, FSTL3, GOLT1A, FAM162A, PGA3, CCDC40, APCDD1, VPS13D, ZNF44, SPRYD7, PYGB, MRPS34, UQCRFS1, CDK16, YPEL4, PDGFRL, SLC44A1, MRPL39, XYLT1, TARS2, PEBP1, UPF3B,
SPON1, DERL1, LGALS12, RABGAP1, CSAD, PIGV, CBX1, UQCRQ, CNTD1, MRPL15, ERGIC1, VCF2, NINL, CETN3, SUCNR1, LRPAP1, PRR29, RNPC3, EBF1, SOD1, MOGAT1, PLAA, HARBI1, OSBPL1A, NCOA4,
PRELID3B, COA3, TIMMDC1, CLYBL, SPPL2B, GNS, VKORC1L1, SCN4A, FKBP3, NDUFA2, APIP, RPUSD3, SHC1, ENOX2, CCR7, NAXD, BRSK2, THAP3, ACCS, APOBEC3C, NCAPD2, CDON, ERV3-1, HADH, PDIA4,
RASSF4, FAM110B, LMAN1, AKT2, TMEM161A, HYI, NECTIN3, SPSB3, MYZAP, ARHGAP11B, GATB, ALDH3A2, TOB1, AURKA, CCND2, LAMA4, NDUFA3, UQCR11, CYB5D2, EEF2KMT, SNRPN, PTPN4, SPRYD4, NPPC, CLMP,
TNS1, PARP1, MTARC1, NR1I3, KLHL27, NUMA1, ATG4A, HSPBP1, SGK3, SLC5A10, SLTM, DOCK11, CCDC14, TP53BP1, EMC7, PPP1R3G, CHMP1B, KCTD11, TMCO4, MBNL2, CHD7, TLCD4, PHLDB3, BTN3A1, CHST1,
HSPB6, HEXIM1, THEMIS2, AIFM1, BET1L, PLA2G12A, PCSK1, ALKBH7, H4C15, RHOT1, PGRMC1, PPM1L, TGFBR3, CDC6, TERF2IP, PLEKHA5, ZBED3, BCORL1, C4orf33, MRPS9, POMP, STIMATE, RPP40, NDUFAF5, PARP3,
MRPS21, CFH, TPI1, SYNJ2BP, CABYR, MPPE1, C19orf12, RAB24, ATP5PD, EMC2, RIPOR3, SLC12A4, CFLAR, RAB5IF, GIPR, SFRP1, GABARAP, TMEM9, UBE2V2, ABCC9, IVNS1ABP, AVPR1A, DIP2C, ACSL1, TTBK2,
ADAM12, ANAPC7, GBP2, HDDC3, ZCCHC17, BCKDHB, GJA1, DZIP3, SEMA3A, RADIL, TRAM2, PSME3IP1, COQ2, GATD3, PRXL2A, SULF2, CMBL, CMIP, HDDC2, LDHD, CCDC25, VPS26B, NPRL2, RNF20, POLD4,
COX5B, USP47, HSPD1, CREB5, JPT1, BOLA2-SMG1P6, ATP2C1, TBC1D16, AK3, KLF8, IFTAP, YWHAG, HNRNPL, JAGN1, SLC22A23, PDHX, ATP5MC3, LETM1, SMIM7, EPM2AIP1, NDUFAF7, KYAT3, PALMD, FAH, PTPRN,
GALNT2, RPUSD4, LMBR1, HCFC2, ZHX1, GYG2, ZNF428, SOX6, ATXN7L1, INTS12, ARHGAP42, TMEM127, SLC6A8, NEFH, AARS1, ING3, ACVR1C, GUF1, MEIS1, PPCS, DDTL, PCYT1A, FAF1, KLHL20, CRISPLD2,
RBP4, FUNDC1, FAM219A, SHPRH, IGFBP5, HOXA5, AMIGO2, UBAC1, ELOF1, PSMA2, CHD3, ACER3, GPR137, ZBTB47, PRKAG2, RHOU, PIGK, RPS24, MRPS16, ZRANB2, DHRS9, RWDD3, ABHD15, ENY2, TCAF1,
ITIH5, PAIP2B, PDSS2, MED12, RAB7B, SORT1, REEP5, HNRNPA2B1, SMARCC2, PEX3, NAXE, TECPR2, MTMR3, IGFLR1, CLVS2, TSPAN14, CA2, RBPMS2, LARS2, DYNC2LI1, PNPLA4, HSPA1B, TMEM223, PSMA7, FBN1,
SSBP2, CYB5R4, KIF13A, ECHS1, GEMIN8, OXA1L, TBC1D9, CD2BP2, ACTR10, STK24, NEK9, CSGALNACT1, TUFM, CCDC50, UFL1, H2AC6, TSPAN6, KCNK3, H6PD, PTGFRN, ABCB7, PEX6, PON2, KANSL1, ITGA7,
ABHD5, ARIH2, ARLN, HNRNPC, MTIF2, SEC61A1, SUCLG2, SGCD, E2F1, FABP5, CASP7, DBNL, AADAC, USP30, CYCS, ADIRF, SCRN3, CLMN, DIO2, QRSL1, TLCD5, EIF3E, TAPT1, NT5DC1, KBTBD4,
ANAPC16, SLC2A11, RNF144A, MTG1, RER1, IFT74, KCNIP2, MIDEAS, HIBCH, ZNF771, TAF11, TNPO3, TFDP2, FASTKD1, TUBA4A, LNPEP, GTF2A2, SDHD, SHPK, FUNDC2, FZD2, CCAR1, CDK4, PLXNA4, PEX16,
LPL, CYP4V2, COQ9, MLYCD, HAS2, OXNAD1, NFIB, ZNHIT1, SOAT1, SLC38A1, ZDHHC20, FKBP7, UQCC6, GPD1, GFM1, TMEM94, ACOT8, SYNJ2BP-COX16, MMAA, PABPC5, SASH1, HBS1L, SRP14, TMLHE, ASAH1,
ETFRF1, PROC, CHMP4B, NR1D2, TRAFD1, INTS10, BAG5, TUBB2A, A1BG, VIT, TMEM126A, RDH11, STAU2, APEX2, KYNU, HOMEZ, RPL13A, SHOX2, ZNF43, SRSF5, CHAMP1, ATPSCKMT, CDC40, METTL14, KCNE4,
SORBS2, NDUFS2, WNT5A, MAPKAPK2, UVRAG, AP5S1, ZNF503, DNAJC10, SNX19, MSRB2, VCAN, CDH12, CDKN2C, HCCS, NSA2, ATPAF1, EIF4EBP2, MRPL1, RBMXL1, C2CD2, PDLIM1, SUCLA2, NID1, PGM1, ARFRP1,
QARS1, ZNF385C, KLHL8, ACOX3, BBC3, ORM2, SURF1, SEPTIN11, FOXN3, MFSD1, ABCA8, KRT7, ADIPOQ, ENPP4, SIRT3, DAZAP1, APEX1, ELOB, TNMD, PDHB, ANKZF1, MTR, HSDL1, DHRSX, MTA3,
B2M, APBB1IP, TMEM33, SLC22A5, PPARGC1A, SLC49A3, SATB1, SNRNP25, SCYL2, ABCG2, NPEPL1, TIMM17A, CCDC69, HCAR2

Down-regulated or lower (232):
ABCA4, ABCC2, ACACA, ACKR4, ACLY, ACSS2, ADAM32, ADM, AGO2, AKAP12, ALCAM, AMOTL1, ANKRD1, ANKRD28, ARHGEF28, ARID5B, ARSJ, ASAP1, ATP2B1, BEND7, BHLHE40, BICD1, BMERB1, BMPR1B, BNC2,
BPIFC, C12orf75, C1orf198, C3orf49, C5orf47, C6orf141, CABLES1, CACNG8, CASP4, CCDC73, CCL2, CD44, CEMIP, CEMIP2, CERS6, CFTR, CGAS, CHML, CIMIP5, CLIC5, COL9A1, CSRP2, CTNNAL1, CYP4F22, CYP7B1,
DAB2, DACH2, DDAH1, DDX56, DEPP1, DGKB, DHCR24, DIAPH2, DNAAF9, DPP4, DRAM1, DTNA, DTX4, DYRK2, EGLN3, EGR1, EIF5A2, ELL2, ELOVL6, ESM1, ETS1, ETS2, F13A1, FAM124B, FBXO15,
FGD4, FJX1, FMN2, FOSL1, FOXO3, FOXP1, FRMD6, GALNT9, GCNT4, GGCX, GLUL, GP5, GPATCH4, GREM1, GREM2, H3C7, HABP4, HAPLN1, HECA, HERPUD2, HLA-E, HMGA1, HYAL4, IGFBP3, IL17RD,
INPP4B, IQGAP2, IRF1, ITGA10, ITGA2, ITGB3, JCAD, KCNH5, KCNH8, KCNJ15, KCTD8, KIAA1549L, KLF6, KLHL5, KREMEN1, LACTB, LAMA1, LIN28B, LOX, LRRC2, MACC1, MAP1S, MCTP1, MIPOL1, MLXIP,
MTSS1, MYADM, MYH9, MYLK, MYO10, MYO1E, MYOZ2, NAV2, NAV3, NCOA3, NEBL, NEDD9, NHSL2, NKAIN3, NLGN4X, NLRP3, NOP16, NT5E, OR14J1, OR2A25, OR2J3, OR2M3, OR5AS1, OR5H1, OR7C1,
OSBPL8, OXR1, PAH, PALM2AKAP2, PCDHB16, PDGFRA, PDLIM5, PDZRN4, PKD1L2, PLA2G10, PLAT, PLXNA1, POU2F2, PPFIBP1, QPRT, RAB3B, RAI14, RALA, RALGPS2, RBMS1, RGS4, RGSL1, RIPOR2, RNF152, RNF217,
RPGR, RUBCNL, S1PR5, SAMD4A, SAMHD1, SBF2, SCUBE3, SFPQ, SH3RF1, SIDT1, SIGLEC8, SINHCAF, SLC20A1, SLC2A3, SLC2A5, SLC4A7, SMAD3, SMURF2, SNX9, SOD2, SORCS1, SPATA31A7, SPDYE1, SPRED1, SQOR,
SRGAP1, ST8SIA2, STARD13, SYNJ2, TAGLN, TBX2, TEX35, TGM1, TIPE3, TLCD3A, TLR4, TMC1, TMEM229A, TMEM239, TMSB4X, TNFRSF11B, TSPAN5, UACA, UGCG, UGT2B10, UPP1, USP53, UTP18, UTP25, UTS2,
VDR, VGLL3, VRK1, WDR64, ZC3H12D, ZNF385D, ZNF831
